# ARG-TC-41

Organism: Homo sapiens
Source: Enrichr library LINCS L1000 Chem Pert Consensus Sigs
Set type: genes differentially expressed after treatment with a drug or compound
Resource: https://maayanlab.cloud/sigcom-lincs/#/Download

Up-regulated or higher (246):
ACAD8, ACTN1, ADAM10, ADGRG6, AHNAK, ALCAM, ALDH1A3, ALOX5, AMIGO2, ANKRD27, ANXA1, ANXA3, APMAP, AREL1, ARHGAP29, ARHGDIB, ARHGEF3, ARID1A, ARNT2, ASPM, ATAD2, ATP10D, ATRN, ATXN1, BAD,
BASP1, BAZ1A, BAZ2B, BBOX1, BID, BMP4, CADPS2, CALD1, CAMK2N1, CAPG, CAV1, CAV2, CCDC6, CCDC88A, CCN1, CD40, CDK13, CDK14, CDK6, CEP55, CITED2, CLDN1, CLEC11A, CLIC4, CNOT4,
COL15A1, CPD, CREB3L2, CRYBG1, CSAD, CSRP2, CXADR, CXCL1, CYP1B1, DAAM1, DBI, DCBLD2, DEPDC1, DHRS2, DKK1, DNAJA3, DOCK9, DST, DTX4, EDRF1, EIF4G1, ELANE, ELP1, ERGIC2, ESYT1,
EXT1, FABP4, FAM111A, FAM3C, FARP1, FCHO1, FGF13, FUBP1, FXYD5, GABRE, GALNT2, GALNT3, GALNT6, GALNT7, GATM, GLG1, GOLGA8A, GPR37, GRHPR, HACD3, HHEX, HLA-DOB, HMG20B, HOMER3, HOXC6,
HSD17B6, IARS2, IFI16, IGFBP2, IGSF3, IRS1, ITGA4, JAK1, KCNJ16, KCTD12, KIF14, KIF20A, KRT7, LCN2, LGALS1, LIPG, LMO2, LMO4, LSM5, LYPD1, MAGEB2, MAP3K5, MCUB, MDFIC, MEIS2,
MICB, MID1, MIS18BP1, MKI67, MKNK2, MMP7, MNDA, MPO, MS4A3, MSLN, MT2A, MTA1, MTMR4, MYO1B, MYOF, NBPF10, NCAPD2, NCF2, NECTIN3, NLGN4X, NOP10, NOTCH2, NRP1, NTS, NUP85,
NUSAP1, OXTR, PAK1, PALLD, PAPSS1, PAWR, PBX1, PDGFC, PDP1, PEA15, PEG10, PLAAT3, PLAT, PLAU, PLEK, PLK2, PNN, PPP3CA, PRG2, PSMD5, PTPN13, PTPRG, PXDN, RARRES1, RASSF2,
RDH11, RDX, RETN, RFX7, RPS6KA2, RSRP1, S100A10, S100A8, SCARB2, SCGB1D2, SCGB2A2, SFRP1, SGK1, SH3YL1, SHCBP1, SIRPA, SLC23A2, SLC24A3, SLC2A10, SLC34A2, SLC43A3, SLC6A14, SLCO1B3, SLCO3A1, SMURF2,
SNX1, SORL1, SPON2, SRPX, ST6GAL1, ST6GALNAC5, STARD13, SYNGR2, TACC3, TACSTD2, TAF1D, TBC1D4, TBC1D9, TCN1, TESC, TFAP2C, TGFBI, TGFBR2, TIAM1, TIMP1, TIPARP, TMEM258, TNC, TNFRSF21, TPD52L1,
TRIM2, TRMT112, TSC1, TUBB6, UBL5, VCL, VCP, VPS28, VTCN1, WASF1, WDFY3, WLS, WNT5A, YAP1, ZBED2, ZBTB18, ZFC3H1, ZFP36L1, ZHX2, ZNF281, ZNF318

Down-regulated or lower (247):
ABCG1, ABCG2, ACAT1, ACKR3, ADAMDEC1, AGAP1, AGT, AGTR1, AK1, AK4, AKR1B10, AKR1C1, AKR1C2, AKR1C3, AKR7A3, AMD1, AMDHD2, ANGPTL2, AOC1, AQP8, ARG1, ASCL1, ASL, ASPN, AVPI1,
BNIP3L, C1QA, CA12, CALML3, CALML4, CCL4, CCN5, CCRL2, CD177, CD320, CD69, CDH1, CDH17, CDHR1, CEACAM1, CEACAM5, CEACAM7, CFDP1, CGA, CHP1, CKB, CLCA1, CLEC3B, COCH, COL2A1,
COL6A2, COMP, COPZ2, COXFA4L2, CPM, CRYL1, CTSK, CXCL14, CXCL3, CYCS, CYFIP2, DDIT4, DDX3Y, DHRS11, DLK1, DNAAF1, DNAJB1, DNAJC12, DSC1, DSP, DUSP1, DUSP2, DUSP8, DYNC1LI2, EGLN3,
EIF1AY, EIF4EBP1, EIF5A, ELN, ENO2, EPHA3, EPS8L3, ESD, FABP1, FAM162A, FAR2, FCGBP, FGG, FKBP9, FLG, FOSL2, FXYD1, FXYD6, FZD5, GAL, GAS2, GCH1, GCNT3, GJA1, GPA33,
GPM6B, GPR35, GPX2, GPX3, GUCA2A, HEPH, HIGD1A, HILPDA, HMOX1, HPGD, HPRT1, HSD11B2, HSD17B2, HSPA6, HSPB8, ICA1, ID1, IFI35, IFIT2, IFITM1, IGLL1, IRF7, ISG20, ITPR3, JCHAIN,
KDM5D, KLF5, KRAS, KRT1, KRT2, KRT20, KRT5, LAD1, LAGE3, LEFTY1, LGALS3BP, LGALS4, LGR5, LPL, LYRM4, MB, MBP, MDK, MEP1A, MINDY1, MLF1, MRPS30, MS4A12, MTHFD2, MUC13,
MUC2, MUC5B, MXRA7, NAMPT, NAT2, NGRN, NRIP3, NXPE4, OAS1, OASL, P2RX4, PCK1, PCOLCE2, PCSK1N, PCSK6, PDE4D, PDK1, PDLIM1, PFKL, PGAM1, PGK1, PHGDH, PHYH, PIM1, PKM,
PKP3, PLA2G2A, PLD3, PLEKHB1, PLPP3, PLTP, POSTN, PPP1CB, PRDX4, PROM1, PRR5, PRUNE2, PTGER2, PTP4A1, PTP4A3, PUF60, PYCR1, PYGB, RALGDS, RBKS, RBM3, RBP4, RCAN2, RETREG1, RGS1,
RNASET2, RPS4Y1, S100A2, SAMSN1, SCN3A, SCNN1B, SELENOP, SERPINA1, SERPINI1, SFN, SIRT3, SIX2, SLC26A2, SLC26A3, SLC2A1, SLC67A1, SLC7A1, SLCO4A1, SLURP1, SMTN, SORBS1, SPINK5, SRC, STC2, STK26,
TDP2, TFCP2L1, THBS4, TLR4, TMEM45A, TNIP1, TSC22D3, TSKU, TSPAN7, TSPAN8, TSR2, TUBB2B, TXNDC9, UBL3, UGP2, VEGFA, VIL1, WIF1, ZG16, ZIC1, ZNF586, ZSCAN18
